Gene set: A549 CARMOFUR 10NM 24H
Species: Homo sapiens
Database: Enrichr library Sciplex Drug Perturbation Signatures 2025
Set type: genes differentially expressed after treatment with a drug or compound
Resource: https://jaspar.elixir.no/

Up-regulated or higher (500):
ABCC1, ABTB2, ACBD3, ACSL3, ACTR2, ADCY6, ADISSP, AFTPH, AGAP1, AGR2, AHNAK, AHNAK2, AKR1B10, AKR1C3, AKT1S1, ALDH1A1, ALDH3A1, ALDH5A1, AMBRA1, ANKIB1, ANKRD12, ANKRD52, ANP32A, ANTXR1, ANXA11,
AP1B1, AP2S1, APOOL, APRT, ARAP3, AREG, ARHGAP21, ARMH3, ARPIN-AP3S2, ASAP1, ASAP2, ASH2L, ASPM, ATAD5, ATP2A2, ATRN, AZIN1, BASP1, BAZ2A, BMP6, BRCA1, BRD10, BRD4, BRI3BP, BTN3A3,
BUB1B, CADM1, CALD1, CALM1, CALM2, CAMK2D, CAND1, CANX, CAPNS1, CAVIN1, CBL, CCAR1, CCND3, CCT3, CD2AP, CDC123, CDC25B, CDIN1, CEACAM6, CEBPZ, CEMIP, CENPB, CENPE, CENPF, CEP128,
CEP295, CEP350, CEP55, CGGBP1, CHCHD3, CHD4, CHFR, CHN1, CKAP5, CLN6, CLPB, CLSTN1, CMIP, CNOT4, COBL, COL4A6, CPNE8, CRADD, CSNK2A2, CTBP2, CTNNA1, CYRIB, DAG1, DCBLD2, DCP2,
DDX24, DGKG, DHDDS, DHX29, DHX37, DIAPH2, DLG1, DLGAP4, DNAJC1, DNAJC13, DNAJC16, DNAJC22, DNAJC5, DNAJC7, DNAJC8, DNM2, DNTTIP2, DOCK1, DOCK10, DOCK7, DSG2, ECT2, EHD4, EIF4B, EIPR1,
ELMO1, EMC10, ENO1, ENOSF1, ENOX2, EP300, ETFA, EXOC4, EYA4, FAM107B, FAM120A, FAM193A, FASTKD4, FBXO16, FBXO46, FBXW4, FBXW7, FKBP5, FLNA, FLNB, FMNL2, FTH1, FTL, FXN, GANAB,
GAPDH, GCLC, GIGYF2, GNAQ, GNB1, GPATCH1, GPC1, GPHN, GPR135, GPX2, GSK3B, GUCY1A2, H2AZ2, H4C3, HACD3, HDAC4, HDGFL3, HDLBP, HMGA1, HNRNPDL, HNRNPK, HNRNPM, HP1BP3, HSCB, HSP90AA1,
HSP90B1, IER3, IFT81, IMMP2L, INHBB, IQCB1, ITGA3, ITGB1, JAG1, KANSL1L, KAT6A, KATNBL1, KCTD1, KDELR2, KIF14, KIF18B, KIF21A, KIF5B, KLF5, KMT2C, KNTC1, KPNB1, KRR1, KRT18, KRT8,
KRT81, KTN1, LARP1, LARS1, LCORL, LIMCH1, LMAN1, LMAN2, LRBA, LRIG1, LRP6, LRP8, LRPAP1, LRPPRC, MACF1, MAGED1, MAGI3, MAP2K5, MAP2K6, MAP3K20, MAP7, MAP7D1, MARCHF6, MARCHF7, MARCKS,
MARK3, MATN2, MBD5, MED13L, MED29, METTL15, MFSD12, MGME1, MIA2, MIPOL1, MKI67, MLF2, MORC4, MPHOSPH6, MPPE1, MPRIP, MRPL12, MRPL19, MRPS34, MTA3, MTCL2, MTX2, MYCBP2, MYO10, MYO19,
MYO5A, MYO9A, NAA10, NCAPD2, NCKAP5, NCOA2, NCOA3, NDUFAF2, NDUFAF6, NDUFB10, NDUFS1, NEDD4L, NEIL3, NME1, NQO1, NR3C1, NR5A2, NSD3, NSMCE1, NT5C2, NTRK3, NUCKS1, NUDC, NUP54, NUP98,
OSBPL10, OST4, OXNAD1, PARD3, PARVA, PCDHGA5, PCGF6, PDE10A, PDE4B, PDE7B, PDIA4, PDLIM1, PDSS2, PEAK1, PEX26, PFKP, PFN1, PHACTR4, PHF14, PHTF2, PIBF1, PILRB, PKN2, PLA2G4A, PLCH1,
PLD3, PLEKHA5, PLOD3, PMS2, PNPT1, POC1B, POLE2, POLK, PON3, POTEF, PPIB, PPIG, PPM1H, PPP1R12A, PPP3CA, PPP6C, PPP6R3, PRAG1, PRC1, PRCC, PRKCA, PRKDC, PRKX, PRNP, PRR11,
PRR12, PSAT1, PSMB1, PSMB3, PSMB7, PSME3IP1, PTBP3, PTK2, PTMA, PTP4A2, PTPRM, PTRH2, RAB10, RAB11A, RAB33B, RAB40C, RALGAPB, RBBP4, RBBP6, RBM25, RBM28, RBMS2, RERE, RFX3, RHOQ,
RNASE3, RNASEH1, RNF103-CHMP3, RNF24, RNGTT, ROCK1, ROCK2, RPL15, RPL19, RPL26, RPL27A, RPL31, RPL37, RPL5, RPLP0, RPLP2, RPN2, RPS11, RPS15, RPS16, RPS17, RPS2, RPS21, RPS3, RPS6,
RPS8, RRBP1, RSRC1, RUVBL2, S100A10, S100A4, SACK1D, SAPCD2, SDC1, SEL1L, SERF2, SETDB1, SFMBT2, SFSWAP, SIK3, SIL1, SLC12A2, SLC25A12, SLC25A13, SLC2A1, SLC30A5, SLC3A2, SLC7A5, SLF2, SMAD6,
SMC4, SND1, SNRPB, SNX14, SNX5, SPATS2L, SPRED1, SPTAN1, SPTBN1, SPTLC2, SRBD1, SRP14, SRPK1, SRPK2, SRPRA, SRRM2, SSR2, SSRP1, ST3GAL2, STAT1, STAU1, STK38, STT3B, SUMF1, SUMO2,
SUPT16H, SUSD1, SYBU, SYNGR2, TAB3, TAC4, TAGLN2, TASP1, TBC1D5, TCERG1, TDP2, TEAD1, TET2, TFDP2, TIMM9, TKT, TM9SF3, TMBIM6, TMSB10, TNFRSF1A, TOB1, TOP2A, TPM3, TPR, TRAPPC9,
TRIM16, TRIM56, TUBA1B, TUT7, UACA, UBB, UBE2O, UBE2R2, UBL4A, UBQLN1, UBR2, UBR4, UBR5, UBXN2A, UGGT1, UGGT2, UQCC1, UQCC3, USP14, USP4, USP6NL, UTP6, VCP, VDAC2, VGLL4,
VIRMA, VKORC1L1, VOPP1, VPS72, VRK2, WAPL, WDPCP, WDSUB1, WRN, XYLB, YAP1, YIF1B, YWHAE, YWHAZ, ZBTB1, ZBTB7A, ZC3H15, ZEB1, ZFP91, ZFR, ZNF507, ZNF518A, ZNF638, ZNF680, ZNHIT1

Down-regulated or lower (499):
ABCC2 ABCC3 ABCD3 ABHD12 ABLIM1 ABR ACACA ACACB ACIN1 ACOX1 ACYP2 ADAM10 AFF1 AGMO AGO3 AKAP1 AKR1C2 ALCAM ANAPC5 ANK3 ANXA1 APBB2 ARHGAP12 ARHGAP26 ARHGAP32
ARHGAP35 ARHGAP5 ARHGDIA ARHGEF28 ARID2 ARIH1 ARIH2 ARL15 ASCC1 ASCC2 ASH1L ASXL1 ATAD2B ATOSA ATP5MC2 ATP8B1 ATXN2 ATXN7L1 AUH AUTS2 AVPI1 B4GALT1 BAIAP2L1 BAZ2B BCAS3
BCL2L1 BICC1 BIRC6 BMPR1B BMPR2 BPTF BRD3 BSG CABLES1 CACNA1D CAMK1D CAPN2 CARD8 CCDC47 CCDC6 CD44 CD46 CD81 CDC27 CDC42BPA CDC73 CDK19 CDK8 CENPI CERS6
CHCHD2 CHD7 CHD9 CLASP2 CLASRP CLIP2 CLPX CNNM1 CNNM4 CNTN1 CNTNAP3B COA1 COL4A4 COL4A5 COMMD1 COQ10B CORO1C CPLX2 CPT1A CRK CRTC3 CSDE1 CSE1L CSTPP1 CUTA
CXCL5 DCLRE1C DDB1 DDIT3 DDX42 DDX46 DDX56 DENND5A DENND5B DGKD DHCR24 DHRS3 DIS3L DNAAF5 DNAH14 DNMT3A DOCK4 DPP8 DPY19L1 DPY19L3 DSTYK DUSP5 DYNC2I1 EFNA5 EGFR
EHBP1 EHMT1 EIF2AK2 EIF3A EIF3K ELF2 ELL2 EML4 EPB41L5 ERC1 ERRFI1 ETNK1 EVL EXT1 EZR FAF1 FBXL17 FBXL2 FGA FGD6 FGG FHIT FLVCR1 FN1 FNBP4
FNDC3A FOXK2 FSTL4 FTO FUS GABRB3 GBE1 GCNT3 GEN1 GFPT1 GLO1 GNPDA1 GOLGA4 GOSR1 GPATCH8 GPC6 GPCPD1 GPRC5A GPRIN3 GRAMD1A GRAMD1B GRB10 GSR GTF3C2 GULP1
HAUS6 HDAC8 HERC4 HIP1 HIPK3 HJURP HNRNPC HNRNPL HSPB1 IARS2 IGF1R IGFBP4 IGSF1 IL13RA1 IL18 ING5 INO80D ITCH ITFG1 ITFG2 ITGB5 JMJD1C JUP KANK1 KDM6A
KIDINS220 KIF13A KIF13B KLF3 KMT5B KYNU LAMB1 LAMTOR1 LGALS12 LGR4 LHFPL2 LINGO2 LMNA LNX1 LONP2 LOXL2 LPGAT1 LPP LRMDA LRP11 LRP1B LRRC58 LUC7L LUC7L3 MACROH2A1
MAML2 MAML3 MAP4K3 MAST4 MAVS MCM9 MCU MDM2 MED13 METTL16 MGLL MICU2 MIS18BP1 MLPH MMAB MOK MORF4L1 MPG MRNIP MRPS18B MRTFA MSI2 MSRA MTUS1 MUC5B
MUSK MYO1D MYO1E MYOF MZT2A N4BP2L2 NAA25 NBAS NCKAP1 NEBL NF1 NFAT5 NFATC3 NFIA NFIB NHSL1 NINL NKIRAS2 NLGN4Y NOSTRIN NOVA1 NPEPPS NPTN NR1D2 NR4A2
NR6A1 NRG1 NSD2 NTN4 OPA3 OPHN1 OSBP OSGIN2 PABPC1 PACSIN2 PAFAH1B1 PAIP2 PALLD PAN3 PAPSS2 PARD3B PARN PATJ PAWR PCDH9 PCED1B PCNX2 PDCD4 PDE1C PDE4D
PDE8A PDIA6 PDK4 PDLIM5 PDS5A PHF21A PHGDH PI4KA PICALM PITPNA PKM PLAUR PLCB4 PLEKHA1 PLEKHG2 PLEKHH2 PM20D1 PMEPA1 POLR2A POM121 POU2F1 PPP1R21 PPP3CC PPP4R3A PPT1
PRELID2 PRKD1 PRRC2B PSMD5 PTEN PTGES2 PTGR1 PTPN12 PTPRG PTPRJ PUM2 PVR QRICH1 RAB11FIP3 RAB1A RAB2A RAB7A RACK1 RAI14 RALGAPA1 RAP1GDS1 RAPH1 RBFOX3 RBM47 RBM6
RBMS1 RBPMS RCOR3 REPS1 RHPN2 RNF111 RNF115 RNF19A RNF38 RNF43 RORA RPL10A RPL28 RPRD2 RPS5 RPS6KA3 RPS7 RSPO3 SAP30BP SCN9A SEC11A SEC62 SEMA3C SENP6 SERINC5
SERPINB6 SERPINE1 SETBP1 SETD1A SETD2 SETD5 SF3B2 SHANK2 SHMT1 SIDT1 SINHCAF SKIL SLC20A1 SLC20A2 SLC22A3 SLC25A2 SLC25A43 SLC39A14 SLC4A2 SLC6A4 SLC9A7 SLMAP SMAD3 SOS1 SOX4
SPAG9 SPATA6L SPG11 SPIDR SPPL2A SQSTM1 SREBF2 SRSF4 ST3GAL1 STAG2 STIM1 STK24 STX1A SUMF2 SUPT6H SVIL SYAP1 SYNJ2 SYT1 TACC2 TAF15 TAF2 TAOK1 TAOK3 TBC1D8
TC2N TCF25 TFB2M TFPI TGFB1 TGFBI TGFBR2 TGIF1 TGOLN2 THSD4 THSD7A TJP1 TLK1 TM4SF1 TM4SF20 TMCC1 TMEM135 TMEM156 TMEM245 TMEM41B TMEM65 TNFRSF10B TNPO1 TNRC6A TNRC6B
TNS3 TOM1L2 TP53 TPM4 TRIO TRIP12 TRIP4 TRPC4AP TSG101 TSPAN14 TTC28 TTC3 TUT4 UBA52 UBAP2 UBE2D2 UBE2H UHRF2 URI1 USP3 USP36 USP47 USP53 UTRN VAV3
VMP1 VPS35L VPS8 VSIR WAC WARS1 WWOX XRCC2 XRN2 YARS1 YWHAQ ZBTB38 ZC3HAV1 ZCCHC10 ZFAND6 ZKSCAN1 ZMYM2 ZNF207 ZNF566 ZNF644 ZNF704 ZNRF3 ZWILCH ZZEF1
